LJP006 A375 24H-AS-605240-3.33
Homo sapiens, Enrichr library LINCS L1000 Chem Pert

Set type: genes differentially expressed after treatment with a drug or compound
Resource: https://clue.io/

Up-regulated or higher (138):
- ABHD4 (abhydrolase domain containing 4, N-acyl phospholipase B)
- ACKR3 (atypical chemokine receptor 3)
- ADIRF (adipogenesis regulatory factor)
- AHNAK (AHNAK nucleoprotein)
- ALDH3A2 (aldehyde dehydrogenase 3 family member A2)
- ANGPT1 (angiopoietin 1)
- ANXA9 (annexin A9)
- ARL6IP5 (ARF like GTPase 6 interacting protein 5)
- ATF3 (activating transcription factor 3)
- ATP1A2 (ATPase Na+/K+ transporting subunit alpha 2)
- BLVRB (biliverdin reductase B)
- BST2 (bone marrow stromal cell antigen 2)
- BTN3A2 (butyrophilin subfamily 3 member A2)
- C1R (complement C1r)
- C1RL (complement C1r subcomponent like)
- CAPN1 (calpain 1)
- CBLB (Cbl proto-oncogene B)
- CCN3 (cellular communication network factor 3)
- CD14 (CD14 molecule)
- CD99 (CD99 molecule (Xg blood group))
- CHI3L1 (chitinase 3 like 1)
- CITED2 (Cbp/p300 interacting transactivator with ED-rich tail 2)
- CLU (clusterin)
- COL21A1 (collagen type XXI alpha 1 chain)
- CP (ceruloplasmin)
- CRYAB (crystallin alpha B)
- DDOST (dolichyl-diphosphooligosaccharide--protein glycosyltransferase non-catalytic subunit)
- DDR1 (discoidin domain receptor tyrosine kinase 1)
- EFEMP2 (EGF-like fibulin extracellular matrix protein 2)
- EFNA1 (ephrin A1)
- ELF3 (E74 like ETS transcription factor 3)
- EPHX1 (epoxide hydrolase 1)
- EYA2 (EYA transcriptional coactivator and phosphatase 2)
- FAM117A (family with sequence similarity 117 member A)
- FBLN1 (fibulin 1)
- FDXR (ferredoxin reductase)
- FOLR1 (folate receptor alpha)
- GANAB (glucosidase II alpha subunit)
- GATA2 (GATA binding protein 2)
- GLUL (glutamate-ammonia ligase)
- GOLGA8H (golgin A8 family member H)
- GPM6B (glycoprotein M6B)
- GSN (gelsolin)
- GSTA4 (glutathione S-transferase alpha 4)
- GSTT1 (glutathione S-transferase theta 1)
- HCFC1R1 (host cell factor C1 regulator 1)
- HLA-E (major histocompatibility complex, class I, E)
- HMG20B (high mobility group 20B)
- HMOX1 (heme oxygenase 1)
- ID2 (inhibitor of DNA binding 2)
- IDH1 (isocitrate dehydrogenase (NADP(+)) 1)
- IFI6 (interferon alpha inducible protein 6)
- IFITM1 (interferon induced transmembrane protein 1)
- IGFBP2 (insulin like growth factor binding protein 2)
- IGFBP5 (insulin like growth factor binding protein 5)
- IRF9 (interferon regulatory factor 9)
- JUN (Jun proto-oncogene, AP-1 transcription factor subunit)
- LAMB2 (laminin subunit beta 2)
- LGALS8 (galectin 8)
- MAF (MAF bZIP transcription factor)
- MAOA (monoamine oxidase A)
- MATN2 (matrilin 2)
- MDK (midkine)
- MEF2C (myocyte enhancer factor 2C)
- MEIS1 (Meis homeobox 1)
- METRN (meteorin, glial cell differentiation regulator)
- MINDY1 (MINDY lysine 48 deubiquitinase 1)
- MPPED2 (metallophosphoesterase domain containing 2)
- MTSS1 (MTSS I-BAR domain containing 1)
- MUC1 (mucin 1, cell surface associated)
- MVP (major vault protein)
- MXI1 (MAX interactor 1, dimerization protein)
- MYLK (myosin light chain kinase)
- NDRG2 (NDRG family member 2)
- NFIL3 (nuclear factor, interleukin 3 regulated)
- NOL3 (nucleolar protein 3)
- NRCAM (neuronal cell adhesion molecule)
- NRN1 (neuritin 1)
- NUPR1 (nuclear protein 1, transcriptional regulator)
- OBSL1 (obscurin like cytoskeletal adaptor 1)
- ORAI3 (ORAI calcium release-activated calcium modulator 3)
- OSR2 (odd-skipped related transciption factor 2)
- P2RX4 (purinergic receptor P2X 4)
- PBX1 (PBX homeobox 1)
- PBXIP1 (PBX homeobox interacting protein 1)
- PDGFD (platelet derived growth factor D)
- PEX11A (peroxisomal biogenesis factor 11 alpha)
- PGGHG (protein-glucosylgalactosylhydroxylysine glucosidase)
- PIK3R1 (phosphoinositide-3-kinase regulatory subunit 1)
- PIR (pirin)
- PLAAT4 (phospholipase A and acyltransferase 4)
- PLPP1 (phospholipid phosphatase 1)
- PNRC1 (proline rich nuclear receptor coactivator 1)
- POLD4 (DNA polymerase delta 4, accessory subunit)
- PPIC (peptidylprolyl isomerase C)
- PRAF2 (PRA1 domain family member 2)
- PTGS1 (prostaglandin-endoperoxide synthase 1)
- PTN (pleiotrophin)
- PYCARD (PYD and CARD domain containing)
- PYGL (glycogen phosphorylase L)
- RAB9A (RAB9A, member RAS oncogene family)
- RARRES1 (retinoic acid receptor responder 1)
- RARRES2 (retinoic acid receptor responder 2)
- RBP1 (retinol binding protein 1)
- REEP1 (receptor accessory protein 1)
- SCGB2A1 (secretoglobin family 2A member 1)
- SCRG1 (stimulator of chondrogenesis 1)
- SEL1L3 (SEL1L family member 3)
- SELENBP1 (selenium binding protein 1)
- SELENOP (selenoprotein P)
- SERPINB3 (serpin family B member 3)
- SERPINB6 (serpin family B member 6)
- SERPINB9 (serpin family B member 9)
- SH3BGR (SH3 domain binding glutamate rich protein)
- SLC67A1 (solute carrier family 67 member 1)
- SLC6A8 (solute carrier family 6 member 8)
- SLPI (secretory leukocyte peptidase inhibitor)
- SOX2 (SRY-box transcription factor 2)
- SOX4 (SRY-box transcription factor 4)
- SPATA20 (spermatogenesis associated 20)
- SPON2 (spondin 2)
- SPP1 (secreted phosphoprotein 1)
- ST6GALNAC2 (ST6 N-acetylgalactosaminide alpha-2,6-sialyltransferase 2)
- STON1 (stonin 1)
- SULT1A1 (sulfotransferase family 1A member 1)
- TAPBP (TAP binding protein)
- TM7SF2 (transmembrane 7 superfamily member 2)
- TMOD1 (tropomodulin 1)
- TNFSF10 (TNF superfamily member 10)
- TNNC1 (troponin C1, slow skeletal and cardiac type)
- TPD52L1 (TPD52 like 1)
- TPP1 (tripeptidyl peptidase 1)
- TRAPPC6A (trafficking protein particle complex subunit 6A)
- TRIM16 (tripartite motif containing 16)
- TTC39A (tetratricopeptide repeat domain 39A)
- VAV3 (vav guanine nucleotide exchange factor 3)
- WNT5A (Wnt family member 5A)
- YPEL5 (yippee like 5)

Down-regulated or lower (129):
- ACTN1 (actinin alpha 1)
- ALDH1A3 (aldehyde dehydrogenase 1 family member A3)
- AMD1 (adenosylmethionine decarboxylase 1)
- ANP32E (acidic nuclear phosphoprotein 32 family member E)
- ANXA3 (annexin A3)
- AREG (amphiregulin)
- ATAD2 (ATPase family AAA domain containing 2)
- AURKB (aurora kinase B)
- BCL2 (BCL2 apoptosis regulator)
- BOP1 (BOP1 ribosomal biogenesis factor)
- CCNA2 (cyclin A2)
- CCND1 (cyclin D1)
- CD24 (CD24 molecule)
- CDC25A (cell division cycle 25A)
- CDC45 (cell division cycle 45)
- CDC6 (cell division cycle 6)
- CDCA4 (cell division cycle associated 4)
- CDK1 (cyclin dependent kinase 1)
- CEMIP2 (cell migration inducing hyaluronidase 2)
- CENPU (centromere protein U)
- CEP55 (centrosomal protein 55)
- CHORDC1 (cysteine and histidine rich domain containing 1)
- CKS1B (CDC28 protein kinase regulatory subunit 1B)
- CKS2 (CDC28 protein kinase regulatory subunit 2)
- COL4A2 (collagen type IV alpha 2 chain)
- CSE1L (chromosome segregation 1 like)
- CXCL1 (C-X-C motif chemokine ligand 1)
- DCBLD2 (discoidin, CUB and LCCL domain containing 2)
- DDX21 (DExD-box helicase 21)
- DHRS2 (dehydrogenase/reductase 2)
- DKC1 (dyskerin pseudouridine synthase 1)
- DKK1 (dickkopf Wnt signaling pathway inhibitor 1)
- DTL (denticleless E3 ubiquitin protein ligase adapter)
- DUSP4 (dual specificity phosphatase 4)
- DUSP5 (dual specificity phosphatase 5)
- DUSP6 (dual specificity phosphatase 6)
- ELK3 (ETS transcription factor ELK3)
- ENC1 (ectodermal-neural cortex 1)
- EPHA2 (EPH receptor A2)
- EREG (epiregulin)
- ETV1 (ETS variant transcription factor 1)
- ETV4 (ETS variant transcription factor 4)
- ETV5 (ETS variant transcription factor 5)
- EXO1 (exonuclease 1)
- FABP5 (fatty acid binding protein 5)
- FEN1 (flap structure-specific endonuclease 1)
- FGFR2 (fibroblast growth factor receptor 2)
- FN1 (fibronectin 1)
- FOSL1 (FOS like 1, AP-1 transcription factor subunit)
- GALNT14 (polypeptide N-acetylgalactosaminyltransferase 14)
- GINS2 (GINS complex subunit 2)
- GLS (glutaminase)
- GNG11 (G protein subunit gamma 11)
- GPRC5A (G protein-coupled receptor class C group 5 member A)
- GTPBP4 (GTP binding protein 4)
- HJURP (Holliday junction recognition protein)
- HMGA2 (high mobility group AT-hook 2)
- HMGB2 (high mobility group box 2)
- HSP90AA1 (heat shock protein 90 alpha family class A member 1)
- HSPA1A (heat shock protein family A (Hsp70) member 1A)
- HSPA6 (heat shock protein family A (Hsp70) member 6)
- HSPA8 (heat shock protein family A (Hsp70) member 8)
- HSPH1 (heat shock protein family H (Hsp110) member 1)
- IER3 (immediate early response 3)
- IGFBP3 (insulin like growth factor binding protein 3)
- INHBA (inhibin subunit beta A)
- ITGB5 (integrin subunit beta 5)
- KRT18 (keratin 18)
- KRT7 (keratin 7)
- MAD2L1 (mitotic arrest deficient 2 like 1)
- MAK16 (MAK16 homolog)
- MCM10 (minichromosome maintenance 10 replication initiation factor)
- MCM2 (minichromosome maintenance complex component 2)
- MCM4 (minichromosome maintenance complex component 4)
- MCM6 (minichromosome maintenance complex component 6)
- MCM7 (minichromosome maintenance complex component 7)
- MICAL2 (microtubule associated monooxygenase, calponin and LIM domain containing 2)
- MMP1 (matrix metallopeptidase 1)
- MSH2 (mutS homolog 2)
- MYBL1 (MYB proto-oncogene like 1)
- MYBL2 (MYB proto-oncogene like 2)
- NCAPG (non-SMC condensin I complex subunit G)
- NET1 (neuroepithelial cell transforming 1)
- NOLC1 (nucleolar and coiled-body phosphoprotein 1)
- NOP16 (NOP16 nucleolar protein)
- NT5E (5'-nucleotidase ecto)
- OAT (ornithine aminotransferase)
- ODC1 (ornithine decarboxylase 1)
- P2RX5 (purinergic receptor P2X 5)
- PCNA (proliferating cell nuclear antigen)
- PHLDA1 (pleckstrin homology like domain family A member 1)
- PHLDA2 (pleckstrin homology like domain family A member 2)
- PLAUR (plasminogen activator, urokinase receptor)
- PMAIP1 (phorbol-12-myristate-13-acetate-induced protein 1)
- PNP (purine nucleoside phosphorylase)
- POLE2 (DNA polymerase epsilon 2, accessory subunit)
- POLR1G (RNA polymerase I subunit G)
- PPARG (peroxisome proliferator activated receptor gamma)
- PPAT (phosphoribosyl pyrophosphate amidotransferase)
- RAPGEF5 (Rap guanine nucleotide exchange factor 5)
- RFC2 (replication factor C subunit 2)
- RFC3 (replication factor C subunit 3)
- RGS4 (regulator of G protein signaling 4)
- RRM2 (ribonucleotide reductase regulatory subunit M2)
- SFRP1 (secreted frizzled related protein 1)
- SINHCAF (SIN3-HDAC complex associated factor)
- SLC20A1 (solute carrier family 20 member 1)
- SLC43A3 (solute carrier family 43 member 3)
- SLCO4A1 (solute carrier organic anion transporter family member 4A1)
- SNRPB (small nuclear ribonucleoprotein polypeptides B and B1)
- SPRY2 (sprouty RTK signaling antagonist 2)
- SPRY4 (sprouty RTK signaling antagonist 4)
- SPTAN1 (spectrin alpha, non-erythrocytic 1)
- SRSF7 (serine and arginine rich splicing factor 7)
- STX1A (syntaxin 1A)
- TCL1A (TCL1 family AKT coactivator A)
- TCP1 (t-complex 1)
- TFDP1 (transcription factor Dp-1)
- TFPI2 (tissue factor pathway inhibitor 2)
- TGFA (transforming growth factor alpha)
- TLR4 (toll like receptor 4)
- TM4SF1 (transmembrane 4 L six family member 1)
- TRIP13 (thyroid hormone receptor interactor 13)
- UBE2C (ubiquitin conjugating enzyme E2 C)
- UPP1 (uridine phosphorylase 1)
- VRK1 (VRK serine/threonine kinase 1)
- WWC1 (WW and C2 domain containing 1)
- ZBTB18 (zinc finger and BTB domain containing 18)
- ZWINT (ZW10 interacting kinetochore protein)
